Ec Pvc Aged Apoe GSE102334 1
Mus musculus, Enrichr library RNAseq Automatic GEO Signatures Mouse

Study: GSE102334
Set type: genes differentially expressed between conditions of a GEO RNA-seq study

Up-regulated or higher (250):
AA415398, Ace, Acp7, Actn3, Acvr2a, Adra2a, Ak5, Alox12e, Angpt1, Ano6, Ap3b1, Apaf1, Arhgap6, Arhgef28, Armcx2, Arsb, Arsj, Ascl1, Atp6v1c2, AU022252, Bcl11b, Best3, Blcap, Bnip5, C77370,
Cacng5, Cadm1, Caln1, Camk2d, Capsl, Ccdc148, Ccdc3, Ccnjl, Cd200, Cdc16, Cdh2, Cdhr1, Cdkl4, Celf4, Chd3, Chst9, Clxn, Cmbl, Cnih3, Cntnap3, Col23a1, Cpne6, Cpne7, Crhr2, Crim1,
Crtac1, Crym, Ctnnb1, Ctr9, Cyp26a1, D430019H16Rik, D630023F18Rik, Dcaf12l1, Dchs2, Dcn, Dio3, Dlg5, Dner, Dpp6, Dpyd, Dpysl5, Drd1, Dsel, Eda, Ehd4, Entpd6, Erc2, Esr2, Fam110b, Fam117a,
Fbxo10, Fhl1, Fibcd1, Fibin, Fign, Filip1, Foxo1, Fstl5, Gabra5, Gap43, Glra3, Gm8281, Gng4, Gpc3, Gpc4, Gpr101, Gpr45, Grem2, Grid1, Grik1, Grin3a, H13, Hc, Hmgcs2, Hpcal1,
Hrk, Hs6st2, Hsbp1, Hydin, Ifngr2, Igfbp3, Igsf11, Il17rd, Inpp4b, Kcna5, Kcng1, Kcnn3, Kctd12, Kctd6, Khdc3, Krt73, Krt77, L1cam, Lacc1, Lamb1, Lcp2, Lgi1, Lpar2, Lrpap1, Lrrn1,
Lrrtm1, Ly6h, Magee2, Man1b1, Marcksl1, Matn4, Mcu, Mmd2, Moxd1, Msantd1, Mtss1, Mycl, Mylk, Myo1h, Ncam1, Ncaph, Ndnf, Necab2, Nek10, Nek6, Nhsl1, Ninj1, Nkain3, Nmbr, Nnat,
Nos1, Nr2f2, Nrp2, Ntf3, Ntng1, Nudt10, Olfm4, Oxtr, Pappa2, Parp8, Pcdh19, Pcsk5, Pde9a, Pdgfra, Peak1, Pgap1, Pgrmc1, Phactr2, Pi16, Pif1, Pkib, Pls3, Plxdc2, Ccn3, Plxnc1,
Polr2a, Prkcg, Prkg2, Prmt6, Prss8, Ptpn14, Ptpra, Ptpre, Ptprg, Ptprn2, Ptpro, Rab27a, Rab3c, Reln, Rgs12, Ripor2, Rnaset2b, Rnf150, Robo1, Rsph4a, Rspo2, Rtn1, Rxrg, Scarf2, Scml4,
Scn3b, Sec24d, Sertm1, Sez6, Sgcd, Sh3bp4, Sh3kbp1, Shisa9, Slc25a22, Slc37a3, Slc39a6, Slc44a5, Slc6a7, Slc7a3, Slit1, Smim10l2a, Snx10, Soat1, Sox11, Sstr1, St6galnac5, Stpg1, Sulf1, Syn2, Syndig1l,
Syt10, Tafa2, Tenm1, Tex15, Timp2, Tmc6, Tmem132e, Tmem158, Tmem35a, Tnc, Tnfaip8l3, Tpd52l1, Trhr, Trps1, Ttc22, Ttc39c, Unc5c, Usp11, Usp51, Ust, Wdr6, Wnt7b, Xpot, Ypel1, Zfp618

Down-regulated or lower (250):
Lrrc75a, Pou6f1, Dpy19l1, Rcan2, Dnajc21, Frmd5, Snap25, Nefm, Spire1, Scg5, Sorcs1, Mkx, Lrrc49, Tuba8, Efhd2, Ephb3, Fam53b, Sdf4, Zfp275, Aopep, Pde7b, Nos1ap, Cdk2ap1, Zkscan17, Lpcat4,
Agpat3, Pacsin3, Syndig1, Prss3l, RP24-274F20.4, Siae, Hr, Mapk6, Foxp1, Mrpl48, Tmem232, Rnf112, Atmin, Fam43a, Cpne9, Hspb3, Spsb1, Ca7, Gfra2, Fndc5, Kcnh5, Id2, Rasgrf2, Pdyn, Lemd1,
Cntn4, Osbpl1a, Sel1l3, Il12a, Pparg, Akr1c18, Atp2b2, Hipk4, Enpp2, Pdzd2, Kcnq5, Ccl27a, Fn3krp, Sema7a, Fam234b, Ier5, Or4d1, Pou3f2, Rgs6, Cds1, Arpp19, Srxn1, Vstm5, Mb21d2, Ccdc22,
Adgrd1, Vsig2, Hhatl, Sowahb, Etv6, Plaat1, Gm34583, Cbln2, Numb, Lrrc55, Cdh6, Scn1a, Syt12, Tmem218, Pnma8c, Lamp5, Ipcef1, Pak5, Dkkl1, Tmod1, Ephb6, Tbc1d30, Stard8, Map6d1, Fhad1,
Nefl, Atg4c, Rasgef1b, Igfbp6, Cabyr, Kcnab3, Gpsm2, Nat8l, Acsl6, Fbxo32, H2-T23, Arrb1, Arhgef10l, Rassf3, Hrh2, Mdfic2, Gm20878, Plekha6, Tshz3, Rnd1, Clec18a, Rspo1, Rnf39, Necab3, Mxra7,
Fam168b, Etnk2, Itgb3, Arhgef15, Kcnh7, Garnl3, Osbpl3, Col24a1, Plcb4, Stat4, Stmn4, Chrm2, C130074G19Rik, Ighm, Myl4, R3hdm1, Afap1l1, Coa7, Tle6, Ppme1, H2-M6-ps, Scn4b, Lratd2, Raly, Hpca,
Cdk19, Ccbe1, Stac2, Dennd5a, Mylk3, Kcnk3, Igfbp4, Atf6, Stard10, Crh, 1110002E22Rik, Pik3r1, Dapk2, Asb11, Bcar3, Ccl27al, Nrsn1, Tcf19, Kcnh1, Prr16, Rorb, Arnt2, Ppp4r1, Npc1l1, Parva,
Efna5, 1110032F04Rik, Nxf7, Fhl2, Ddit4l, Marchf10, Cd6, Cacna1i, Nfic, Zfpm1, Pou3f3, Mxi1, Npnt, Hapln4, Stxbp6, Cabp1, Camta1, Robo3, Herc6, Agmat, Msrb3, Gabrd, Col15a1, Cish, Pml,
Neu2, Kcnj11, Cux1, Abcd2, Dkk3, Hkdc1, Pdp1, Pigz, Tspan17, Macir, Scg2, Medag, Znfx1, Hira, 1700001O22Rik, Pde4c, Myo5c, Fbxo33, Nrgn, Fam78a, Gcnt4, Relt, Trbc2, Kazald1, Napa,
Camk2n1, Fap, Cacng2, Krt80, Eya4, Vip, Rims3, Rasd2, Pcsk2, Ccdc80, Tox, Ccdc27, Nectin3, Ackr2, Fbxo27, Wnt10a, Nova1, Sytl2, Rab31, Jdp2, Dtx4, AI593442, Cd34, Ngef, Gls2
